# RAD54B

Organism: Homo sapiens
Source: CM4AI KOLF21J CRISPRi Gene Perturbation Atlas, Harmonizome

Up-regulated genes (249):
CDH11, ASGR2, PCDHA4, SNX16, FUT6, TBPL2, ARMS2, GPSM3, CGB7, SOAT2, ANKRD62, DEFB109B, IER5, SLC9A3, ADH1A, ST8SIA4, LHX5, SYT10, KCNJ1, GLUD2, PRM1, SKOR1, HDAC3, IRGM, ARL5C,
GLRA3, PSCA, METAP2, TAF9B, DCAF8, HMGB4, ZKSCAN8, NKX2-6, ATP1B1, RASL10A, ZNF732, TBX22, SCNN1G, LRRC74B, PRR35, CARD16, LRRC43, SHOX2, ADGRG7, KLRF1, ARHGEF10, DRD3, CAPSL, ITGB1BP2, ZNF408,
DNAJB13, SPINK13, EPB42, EXOC3L4, TSPAN9, ROPN1L, UCP3, NPIPA8, FRG2C, RMDN3, PLGLB1, NFE2, PAX3, R3HCC1L, RAX, GNRH2, H2BW2, FOXP2, CPO, PRC1, CERS3, FBXO33, TTC24, MESD, ADAMTS4,
HPR, GPR35, MAP3K7CL, SYCP2, LOXL4, HSBP1L1, GATA2, OR51B5, C1QTNF1, DEFB106B, TPPP2, C19orf67, SAXO2, KLK15, RASGRF1, CYP2C19, GPR179, RGCC, CEBPA, DMTN, RALB, TMEM176A, TDRD10, PDE6G, ITCH,
SHISAL2B, PRSS55, SLC5A7, GDF10, AQP3, NPC1, DCLRE1C, LDLRAP1, TEKTL1, WNT8A, KIF4B, SRSF3, ACTL10, AGAP2, WDR54, UBE2U, UGT2B4, DRC7, CAPN9, FOSB, AICDA, KLLN, TBX10, H1-8, SPX,
DAPP1, C3orf80, NXT1, DAW1, FAM76A, RABGAP1L, GFI1B, HHEX, CDKN3, DCP1B, SAMD15, PDXP, HRG, C16orf78, TCP11, EVPL, FIBIN, DAD1, FAM240A, TMEM212, HEPN1, CA7, NPPB, CIMAP2, IL5RA,
PTK6, ADGRG3, NUP93, TP53I11, PLIN1, GATA3, SLC38A3, HES2, PTGER1, RS1, TYR, GCM1, NOCT, NDST4, ISLR2, KLHL30, FGD2, FAM20A, ADGRD1, HIGD1A, TSPAN8, HNF1A, ASAH2, GPR37L1, MILR1,
TMOD4, CRYGC, TAL1, MGAT4B, SP9, PCP2, PYM1, TTF1, MZF1, SLC22A16, CIBAR2, PHOX2A, LRRN4, TAL2, BDKRB1, MYZAP, SLC5A2, TSPYL1, KRT72, LY6K, OR6B1, GMFG, TXNDC2, KLK4, CCL15,
CLEC4C, OSR1, PDE4DIP, LONRF2, TIPE2, CXCR2, NME9, CD6, CA6, PLA2G4D, NMBR, OAZ3, FMR1NB, SRGN, EPO, SLC22A25, PCDHB11, CTSS, GJC2, GNG13, GJA5, MYOCOS, CCDC190, PCDHGA3, TBC1D2,
PGM5, CD96, PAGE2B, MUCL3, GDNF, VWA7, COMMD1, RAD51B, UMODL1, CDCA8, HACL2, NYX, SLC22A7, DDC, TSGA13, ZNF132, DNASE2B, DERL3, CROCC2, NFILZ, HP, GLI2, SMIM43, GPRASP2
